# Atropine-94 mg/kg in Water-Rat-Liver-0.25d

Organism: Rattus norvegicus
Source: Enrichr library DrugMatrix
Set type: genes differentially expressed in rat or human cells and tissues after a compound
Resource: https://ntp.niehs.nih.gov/drugmatrix/

Up-regulated or higher (327):
Aadac, Abcb6, Acaa2, Acadl, Acadm, Acads, Acsl4, Adh1c, Adi1, Auh, Ahcy, Aifm1, Akr1c14, Akr1d1, Akr7a3, Alad, Aldh3a2, Ammecr1l, Apcs, Apoa2, Apoe, Arf4, Atp5f1c, Atp5mc3, Atp5po,
Babam2, Bckdhb, Bex3, Bola1, Bpnt1, Bri3, C18h18orf32, C1galt1c1, C1qbp, C4bpb, C8b, Cavin3, Ccdc22, Ccdc47, Cd302, Cdc50a, Cdh1, Cdh17, Cdo1, Cdv3l1, Cept1, Cert1, Churc1, Ciapin1, Cib1,
Cisd1, Clk4, Cltc, Copb2, Coq3, Cox14, Cox18, Cox19, Cox7b, Cpn1, Cpt1a, Cr1l, Cstb, Ctsl, Cul3, Cyb5a, Cyp1a2, Cyp2c6, Cyp2e1, Cyp2f4, Cyp7a1, Decr1, Dnaja2, Dnajc15, Uox,
Dph3, Dpp4, Dpyd, Dsp, Dync1li2, Dynll2, Eef1b2, Eif2s1, Eif2s2, Eif3g, Eif3h, Eif4a1, Eif4ebp1, Eif5, Emc2, Enpep, Ephx2, Erlin1, F10, Fam98a, Fbxo9, Fbxw5, Fkbp11, Fmo5, Ftcd,
G0s2, Gars1, Gc, Gclc, Gclm, Glyatl2, Gnpnat1, Gpat4, Grpel1, Gspt1, Gsta2, Gstm1, Gsta3, Gstt3, Gys2, Haao, Hacl1, Hadh, Havcr1, Hmgn1, Hmox1, Hp, Hprt1, HSD3B, Hspa8, Hspb8,
Hspbp1, Hspe1, Ift38, Immt, Ipo7, Itih4, Itpa, Jagn1, Kgd4, Lamtor2, Larp4b, Lrpap1, Lsm5, Ltap1, Lyplal1, Marchf6, Mbd3, Mcrip2, Mfn2, Mgmt, Mif, Minpp1, Mmp14, Mpst, Mrpl15,
Mrpl18, Mrpl30, Mrpl32, Mrpl43, Mrpl53, Mrps31, Mrps35, Mrps7, Msrb1, Mtarc2, Mtch2, Mtx2, Ndufa5, Ndufb11, Ndufb5, Nedd8, Nfib, Nifk, Nipsnap1, Nme3, Nob1, Nomo1, Nqo1, Nr1h4, Nsun2,
Nupr1, Oas1k, Osbpl9, Osgin1, Pacc1, Pah, Pbld1, Pcbp1, Pccb, Pdcd6ip, Pfdn1, Pfdn5, Pfkfb1, Pgam1, Pitpnb, Plcg1, Plin3, Plpbp, Plrg1, Pmpca, Pnpt1, Pold4, Polr2g, Pop5, Ppa1,
Prdx4, Prkd3, Prps1, Psma2, Psma4, Psma5, Psma6, Psmb3, Psmb7, Psmc2, Psmd3, Psmd6, Psme1, Ptcd3, Pum3, Pxmp2, Rab5if, Rack1, Rad23b, Rars2, Rbbp6, Rbbp7, Rbis, Rbm10, Rbm25l1,
Rbm8a, Rbp1, Rcl1, Reep6, Reln, RGD1563521, RGD1564906, Rheb, Rnase4, Rnf128, Rpl10a, Rpl23, Rpl32, Rpl39, Rpl6, Rps11, Rps15, Rps19, Rps20, Rps3a, Rps8, Rpsa, Rsl1d1, Sdcbp, Sec11a,
Selenof, Selenow, Sephs2, Serpina10, Serpina3c, Sf3b2, Shmt2, Slc22a7, Slc26a8, Slc31a2, Slc37a4, Slc38a3, Slc40a1, Slco2b1, Smim7, Smpd1, Snrnp27, Sod1, Sparc, Spcs3, Srsf5, Stat2, Stbd1, Sub1, Sult1a1,
Sult1e1, Swi5, Taldo1, Tbca, Tbce, Tcp1, Tfrc, Timm10, Timm13, Timm23, Timm8a1, Tm9sf2, Tmed7, Tmed9, Tmem126a, Tmem147, Tmem14c, Tmem218, Tmem256, Top1, Trappc13, Tsku, Tspan12, Ttc1, Tubb4b,
Txn1, Tyrobp, Uba2, Ube2b, Ubl3, Ubqln1, Ubqln4, Ugdh, Ugp2, Ugt2b15, Unc50, Urod, Use1, Uso1, Usp18, Usp3, Vdac2, Vdac3, Washc3, Wdr11, Wdr12, Yars1, Yipf1, Yipf5, Zfp354a,
Zfp36l1

Down-regulated or lower (273):
Abca8a, Abcb11, Abcc6, Abhd14b, Acad8, Acly, Acp3, Acsl1, Acss2, Acta2, Adipor2, Adora3, Agt, Ak3, Akap4, Alb, Aldh6a1, Amacr, Anapc11, Ang, Apoa1, Apoa5, Apoc1, Arhgef19, Asgr2,
Atp5f1a, Atp5f1d, Atp5mc1, Atp5mf, Atp6ap2, Avpr1a, Azgp1, Bach1, Brd2, Bsg, C1qa, C1qb, C1qc, C1s, C3, C4bpa, C5l1, C9, Ca3, Capn15, Carhsp1, Cd74, Cdc42, Cebpa, Cfi,
Cideb, Cldn3, Clic2, Clta, Clu, Cmbl, Col18a1, Comt, Copz1, Cp, Cpb2, Cpne3, Cpq, Crot, Csad, Csrp1, Cth, Ctsc, Cxxc5, Cycs, Cyp2c11, Cyp2c22, Cyp3a18, Cyp3a23-3a1, Cyp4f6,
Cyp51, Dapk1, Ddc, Ddx6, Desi2, Dgat2, Dhrs1, Dhtkd1, Dio1, Dnajc3, Dpys, Ebp, Echdc1, Echs1, Eci3, Egfr, Enpp2, Erp29, Etfb, Ethe1, Fabp1, Fabp7, Fads1, Fads2, Fah,
Fahd2a, Farsb, Fasn, Fbp1, Fcna, Fetub, Fgb, Fkbp1a, Fth1, Fyttd1, G6pc1, Gabarap, Galnt2, Gamt, Gbe1, Gckr, Gda, Gdf15, Ghdc, Gjb1, Gldc, Glod5, Gnmt, Grhpr, Hal,
Hao2, Hhex, Hibadh, Hmgcs1, Hoga1, Hpn, Hrg, Hsd17b2, Hsd17b6, Hspa5, Ibsp, Icam1, Idi1, Insig2, Itih3, Kank1, Katnbl1, Kcna2, Klkb1, Kmt2b, Kynu, Lamp2, Lamtor1, Lcat, Ldha,
Lipc, Lman1, LOC120101643, Lypla1, Macrod1, Manf, Mgat3, Mgat4b, Mgst1, Mpc1, Mrps5, Msmo1, Mst1, Mtarc1, Mvd, Mvk, Mxd4, Myh9, Ndfip1, Ndufs2, Nedd4, Ninj1, Nit2, Nlgn2, Nme2,
Nr0b2, Nrep, Nsdhl, Nt5e, Orm1, Os9, Otc, P4hb, Pabir1, Pck1, Pcmtd2, Pdia4, Pdia5, Pecr, Perp, Pgap6, Pigr, Pkdcc, Pklr, Plg, Plpp3, Pmvk, Pc, Popdc2, Ppdpf,
Ppp4r3a, Prdx1, Prodh2, Psmb4, Pth2r, Pts, Rai14, Ran, Rcbtb2, Retsat, RGD1565157, RGD1565889, Rida, Rnls, Rpl10, Rpl12, Rpl35a, RT1-Da, Sar1b, Sc5d, Scp2, Sdhb, Sec22b, Serp1, Serpina3m,
Serpina3n, Serpind1, Serping1, Sert1, Sigmar1, Slc10a1, Slc25a10, Slc25a30, Slc27a2, Slco1a1, Slpi, Smad5, Smpdl3a, Spp2, Srd5a1, Stac3, Stard10, Stmp1, SULT1C1, Sumo3, Tacr1, Tars1, Tgoln2, Tmbim6, Tmed10,
Tmem176a, Tmem205, Tmem50a, Tmem53, Tnf, Tnfsf12, Tpsb2, Tpt1, Trappc6a, Tsc22d1, Tst, Ttn, Unc5a, Upb1, Uqcrc2, Vkorc1, Vps51, Vrk3, Vtn, Wbp1l, Ybx1, Ypel3, Znrf1
